Organism: Homo sapiens
Source: Enrichr library Diabetes Perturbations GEO 2022
Set type: genes differentially expressed in disease samples or models against controls
Resource: https://appyters.maayanlab.cloud/#/Gene_Expression_T2D_Signatures

Down-regulated or lower (137):
PTX3 TUBA3E IQCJ-SCHIP1 MYO18B SOX8 SLC35G6 C4B BORCS8-MEF2B PER1 TCL1A GLI4 ACTL10 FTCD ELL2 GADD45G AXIN1 CDK1 GNB3 ARC NPIPB6 FOSL1 UTY LILRB3 BIVM-ERCC5 PLEKHF1
ACTA1 BMP8A BUB1B-PAK6 ARRDC2 TBC1D3K HBB KRABD3 KLF15 TIPE2 MXRA5 KCNQ4 ITIH4 FOSB GTF2H4 PLXNB3 NPAS4 OSR1 TUBA3D PHF21B MKNK2 TTYH3 GPA33 GPR75 ACKR1 SHC2
TPSAB1 RAB40C AREG HBA1 MT1M HLA-DRB4 RIMBP3C SPRN CXCL14 MYBPH GOLGA8O TLDC2 UBALD2 PCBP4 TBC1D3L CLDN3 PRH2 LPL PDK4 CYP2D6 QRFP CSF3 ZNF189 ATAT1 SLC26A1
TBKBP1 PARP10 HBA2 XIRP1 NBPF26 OR4F29 MAFK RTEL1 MMP19 MT2A TMPRSS9 TSPEAR NPIPB3 LRRC14 SBK2 SPDYE2B DPYSL4 ITPKC NPIPA8 SLCO4A1 TEKT4 LENG9 NUTM2A SLC7A8 SLC25A18
ZBTB12 PAQR6 RASD1 FKBP5 MYC IL3RA FAM229A FAM181A OR4F16 DDX3Y RIMBP3 ARHGAP33 DYRK1B XRCC3 CPEB4 CEP170B SCARF2 SPDYE2 SERPINE1 CHST7 GP1BB OR10P1 DUSP8 POTEH CMTM5
CSPG4 DCDC2B SERPINF2 ZBTB16 SPDYE1 KRTAP5-1 BOK BRSK1 NNAT CCDC107 OXCT2 ZFY

Set: GSE138252 Ctrl-vs-HeartFail Hs RightAtrium
Study: GSE138252
